# Irs2 Let-7 Telencephalic Neuroepithelium GSE151068 1

Organism: Mus musculus
Source: Enrichr library RNAseq Automatic GEO Signatures Mouse
Set type: genes differentially expressed between conditions of a GEO RNA-seq study

Up-regulated or higher (250):
6030458C11Rik, A2m, Abca1, Abcg5, Abcg8, Acp3, Ak4, Alpl, Ankib1, Ankrd52, Ano3, Anxa5, Arfgef1, Arid3b, Arl4c, Arrdc3, Atl3, Atp8b1, Atxn1l, B4galt1, Bag3, Bbx, Bcl2l11, Bcor, Btg2,
C1ql1, C1qtnf3, Ccdc50, Ccng1, Cd164, Cd180, Cd2ap, Cdc14b, Cdc37l1, Cdh19, Chic1, Chst1, Clcn5, Clec4a1, Clic6, Clock, Cnot6l, Col18a1, Col22a1, Col2a1, Col4a6, Cox6b2, Crebl2, Crebrf, Crot,
Csf1, Csnk1g1, Ctsc, Cybrd1, Ddit4l, Ddn, Dlk1, Dstyk, Dusp5, Eda2r, Edem1, Efr3a, Ehd4, Elk4, Emb, Evi2a, Evx1, F3, Fam120a, Fbln1, Fbxl3, Fcgr1, Fcho2, Fezf1, Fignl2,
Fktn, Fndc1, Fndc3b, Fnip1, Fyco1, Fzd5, Galnt12, Gga2, Gigyf1, Gpr137c, Gprc5a, Greb1, Greb1l, Hcls1, Hdac4, Heca, Hif1an, Hipk3, Cpd, Htr1b, Htr7, Hycc2, Ifi30, Igdcc3, Igf2r,
Igtp, Il10rb, Il6ra, Ildr2, Irf1, Irs2, Irs4, Isyna1, Itgb8, Jazf1, Jmy, Kat2b, Kbtbd8, Kcna5, Kif23, Klf11, Klhl14, Klhl42, L3mbtl3, Large2, Lats2, Lhfpl2, Lhx1, Lhx6, Lhx8,
Lin28a, Lin28b, Lonrf1, Loxl1, Lpp, Lrp2, Lrrc55, Lrrc8c, Magel2, Magt1, Man2a1, Map3k20, Mef2a, Mettl16, Mov10, Mpeg1, Mtus1, Mybl1, Myh9, Mylk, Ncf2, Ncoa3, Ncoa7, Nefl, Nkx2-1,
Nmt2, Nr1d2, Nr6a1, Onecut1, Onecut2, Onecut3, Otud4, Palld, Pdlim5, Pgm2l1, Phactr2, Phlpp2, Phtf2, Pik3r3, Pip4k2a, Pmaip1, Pmfbp1, Polq, Polr3g, Pou2f1, Pou2f2, Prr14l, Prtg, Ptch2, Ptpn4,
Ptprj, Purb, Rab11fip1, Rassf10, Rassf3, Rest, Ret, Rev3l, Rnf169, Rnf6, Rtl1, Scara5, Septin10, Septin2, Serinc5, Sesn2, Setd7, Sh3d19, Sh3pxd2b, Shisa3, Shtn1, Sik1, Six3, Skor1, Slain2,
Slc19a2, Slc60a1, Slc7a8, Slf2, Smarcd2, Smurf2, Socs3, Spon1, Spopl, Spryd3, Srpra, Sybu, Syt13, Syt2, Tal2, Tbc1d8, Tbc1d8b, Tead1, Tenm2, Tgoln1, Thbs4, Tle4, Tmem64, Tmem87b, Tmx4,
Tnfrsf10b, Tnfrsf1b, Tnrc6a, Tnrc6b, Togaram1, Tox2, Trim12a, Trim71, Trp53inp1, Tubb6, Uhmk1, Usp2, Wasf2, Washc4, Zbtb16, Zbtb41, Zdbf2, Zfp280b, Zfp365, Zfp367, Zfp395, Zfp568, Zfp704, Zfyve26, Zim1

Down-regulated or lower (250):
RP23-220F20.2, Sapcd2, 2810408A11Rik, Tkfc, Rtn2, Smdt1, Pomc, Zfp414, Mllt1, Acyp1, Lrp3, Nabp2, F930015N05Rik, Ckb, Efnb1, Ndufc1, Cenpa, Col25a1, Morn2, Bod1, Arvcf, Micos10, Cdkn2d, Ndufs6, Ddah2,
Igsf11, Fau, Mrpl58, Rps27, Septin1, Paqr4, Rpl35, Rdm1, Insm1, Cox7a2l, Mrps21, Tm7sf2, Lage3, Dnal4, Smpd3, Oard1, Faap20, Serp2, Gstm5, Ift27, Atp5mk, Polr1h, Ap2s1, Cby1, 2810025M15Rik,
Sdhaf1, Mxd3, Mapk8ip2, Pin4-ps, Gpc1, Plekho1, Nudt1, Cenpb, Enox1, Bex2, Maneal, Ssna1, Kitl, Cdk2ap2, Rnft2, Fez1, Atp5pf, Atf5, Cacna2d2, Sem1, Dctn2, Lrrc56, Cox7b, Zcchc17, Trappc1,
Dmac1, Ndufb3, Vps4a, Gipc1, Tmem242, Med10, Polr2d, Samd14, Hmgn3, Metrn, Lix1, Sec61b, Rps28, Tmem234, Ndufa8, Mrps18c, Abhd4, Fgfbp3, Wscd1, Bex3, Rnaseh2c, Sox21, Bdh1, Tcf19, Cdh4,
Hs3st3a1, Wbp1, Mrpl34, Cadm4, Tmem121, Ndufaf3, Atp5mf, Cdc25c, Cadm2, Acat2, Atp5f1e, Rpl36a, Ldoc1, Palm, Uqcrq, Cenpm, Nedd8, B3gat1, Eomes, Scrt2, Polr2l, Prok2, Prdm12, Dnajb2, R3hdm4,
Rpl28-ps1, Nudt3, Knstrn, Gpat4, Snrpd2, H2ax, Pkig, Rpl29, H4c9, Ctnnbip1, Hes6, Ndufa3, Lhfpl4, Gadd45g, Atp5mc3, Iftap, Stmn3, Pafah1b3, Grcc10, Siva1, Gm4332, Ndufb7, Atp5mj, Slc8a2, Gm11627,
Chmp6, Arl3, Gm5617, Cox4i1, Anapc11, Rps10, Gm10443, Acd, Dgcr6, Tafa2, Cox19, Rpl24, Timm17b, Uqcc2, Eif1b, Mrpl23-ps1, Phf5a, Kcnab2, Atp5me, Rpl31-ps8, Lsm4, Mrpl55, Zfp428, Ppdpf, Kcnk10,
Smim20, Lratd1, Nkiras2, Mad2l2, Chi3l1, Meis3, Aif1l, Rpl36a-ps2, RP23-218K15.5, Ddx25, Timm8b, Elof1, Nim1k, Rpl37, Lsm6, Cdc42ep4, Pcdh9, Dph3, Akt1s1, Chchd6, Mcrip1, Ddt, Ubl5, Sox9, Mocs2,
Cd2bp2, Ykt6, Mvk, Ppfia3, Dnajc19, Mien1, Rpl27, Iglon5, Hars2, H2az2, Nkain1, Srd5a1, Gm9843, Enho, Fam181b, Gng7, Sgta, Snapc5, Anapc13, Cox6b1, Efnb2, Pdrg1, Ndufb10, Rpl35a, Rps20,
Cops9, Ttc9b, Ncan, Rps15, Bud31, Atp6v0e2, Spa17, Ccdc124, Ap1s1, Rpl28, Rpl37a, Ap3s2, Rnf5, Cdc26, H1f10, Nicol1, Pax6, Rpl32, Oaz2, Tzmp1, Anapc15, Phpt1, Tomm7, Zfp523, Mrpl33

Study: GSE151068
